Organism: Homo sapiens
Source: Harmonizome dataset CM4AI KOLF21J CRISPRi Gene Perturbation Atlas
Set type: gene perturbation
Association: gene-gene perturbation associations by differential expression of gene A following perturbation of gene B
Measurement: gene expression by RNA-seq

Increased expression (267):
IMPG2, DEPP1, TMEM221, OR52A1, APCDD1, MAP3K19, SCN10A, CRYL1, ZFYVE19, RERG, LIMS2, CPTP, TIMP4, PIK3C2G, TBX6, DCDC2B, DHRS2, NCR1, EFCAB8, BTBD18, H4C6, RNF227, MSMP, MAP3K4-AS1, NLRC3,
DNAAF19, SPDYE6, FGL2, OSGIN1, UNC13D, RASSF10, SIK1, SIX6, NIPSNAP3B, PRICKLE4, SLC26A4, GIP, PCDHB9, HGD, CNTNAP4, PIGC, HRH1, TMPRSS11E, CLEC19A, TMEM191C, NALCN, RSPH1, GMFG, MS4A15, PARP10,
ZNF324, PLK5, LGI1, NPIPA2, GNRH1, MYO1A, SULT1A4, DRP2, TRPV3, CCL5, TMEM171, ARHGAP36, HP1BP3, EML5, ADH1B, GABRA4, SIRT4, TGFB3, ARSA, RFPL3, CLCN1, SPMIP6, CCDC9B, ERVW-1, CES4A,
GIPC3, ST6GALNAC1, CLDN16, CAPN6, NDUFB11, KRT86, TBC1D3B, TMPRSS4, WDR64, RADX, H2BC12, SMIM47, CPNE8-AS1, PRRT1B, H2BK1, C1orf202, INSYN1, MINDY4B, CCDC196, CHCT1, ALKAL1, CFAP141, MARCHF10, VASN, PIRT,
FPGT, FAM78A, SCN4A, HPR, EDAR, ZBTB12, CLDN9, WDR31, ARL5C, SVEP1, LYRM9, PCDHA4, GLYCTK, AWAT1, DOK2, XKRX, TSPAN8, SPATA20, SMTNL1, SDR16C5, PXDC1, LRRC71, TIMD4, BARX1, RUNX3,
RSPH14, ZNF436, PLSCR2, ARG1, SH2D4B, CDH19, ALDH3B1, GABRR2, PCDHGA2, SPATA45, SOD3, ANKS4B, P2RX3, EMILIN3, SPINK9, HPX, CALHM2, TUBA8, TNN, C6orf163, ZDHHC11B, AQP7, CLRN1, HCLS1, CYP2A6,
CDHR1, KAZALD1, OAZ3, ZEB1, ZNF843, SLA, PCDHAC1, ADCY4, AHRR, IL27, GBX1, WNT4, CCDC71, RIIAD1, CFH, NLRP14, C4orf36, MYLK4, GCGR, LRRC17, CTXN2, GADD45G, VSTM5, ZC3H12A, COL9A2,
SMIM17, LRRC3, PDCD1LG2, B4GALNT2, CPXM1, PHOX2A, HMX1, MSANTD1, GABRG1, FCN3, CYP7B1, HSPB2, FOSB, OR1B1, DUOXA1, MAPK8IP2, HHIPL1, PTCRA, FOXP3, CHAD, PF4V1, GPRC5A, DNAH8, ATP6V0A4, AIPL1,
RTP1, GAD1, GPR153, SPDEF, CD86, ACOX2, ZNF774, ATP1A4, RPA4, SOX30, ZBED11, NDE1, PDE9A, SPAG17, SAXO2, PLEKHF1, G0S2, TEKT3, PARK7, MAPKAPK5, ACTR10, NLRX1, SGF29, PSMC5, ZNF749,
LDHB, DUSP1, MST1R, SMIM24, BAALC, ZNF263, FAM131B, SERPINF2, RFESD, ABCB4, CDC26, BCL11A, CYCS, ZNF580, TMEM9B, DNAH1, YPEL4, LTB4R, LDAH, NT5DC2, ACADSB, CCDC106, RPS2, ANKS3, GPR19,
RNMT, MDK, CIZ1, MRPS23, ADA2, PSMD3, TENM2, ARMC1, CLIC1, CENPA, MRPL42, CHODL, ZBTB20, PODXL2, BLOC1S4, ASXL1, MCRIP2

Decreased expression (110):
ARRDC4 ABHD4 TNNC1 PARP9 SMIM1 SELENOM RNF43 CACNA1F H2BC10 CA3 ADAMTSL4 TENT5C CBY3 COLQ HLA-DRB1 RASSF9 CLCN2 A4GALT LHX1 IRAK2 TOR4A H3C1 MISP3 CLDN10 MASP2
MASP1 UNC80 DDX18 PDE1A MYH11 ACP5 C1orf216 SCARA3 ENPP4 INHBA JAG2 DEF6 EFEMP2 NBPF3 PYGO1 NRP1 NDNF PRSS3 ZGLP1 SSC5D DENND1C SCARF2 FRZB HHIP ZNF165
EXD1 SEMA3E KIF17 MACIR NAMPT KLHL8 MARCHF2 GABRA3 ANO7 SH2D2A RILPL2 SNX32 ENOX2 CHST10 AAMDC IQANK1 EML4 NPHP4 CHST11 POLR1G RHOQ SLC19A3 CRYBG2 RIPOR1 H2BC4
CAND1 H3C10 GNG10 RPP40 SCX EBLN2 ZNF343 WIZ GBGT1 DNLZ CCDC12 CRYZL1 THBS4 RBM6 NUDT16 RBM22 UBE2K PGAP1 ARRDC1 ZNF124 RER1 CDC5L CD40 CNBD1 MAPK12
CCDC88A UGDH PSMF1 RBM38 KBTBD2 SH3GL2 ZNF521 EEPD1 RAB10 ZNF789

Gene list: NOP16
NOP16 nucleolar protein. NOP16 is transcriptionally regulated by c-Myc (MYC; MIM 190080), upregulated in breast cancer, and overexpression is associated with poor patient survival (Butt et al., 2008).[supplied by OMIM, Jun 2009] (NCBI Entrez Gene Database, 51491)
